canavanine
Homo sapiens, DSigDB

Evidence: expression signature from Connectivity Map microarrays

Down in MCF7 cells (76):
- ABO (ABO, alpha 1-3-N-acetylgalactosaminyltransferase and alpha 1-3-galactosyltransferase)
- ADAM9 (ADAM metallopeptidase domain 9)
- ANAPC10 (anaphase promoting complex subunit 10)
- ATG5 (autophagy related 5)
- ATP6AP2 (ATPase H+ transporting accessory protein 2)
- BRIP1 (BRCA1 interacting DNA helicase 1)
- CA2 (carbonic anhydrase 2)
- CASP8AP2 (caspase 8 associated protein 2)
- CCZ1 (CCZ1 vacuolar protein trafficking and biogenesis associated)
- CCZ1B (CCZ1B vacuolar protein trafficking and biogenesis associated)
- CD46 (CD46 molecule)
- CD58 (CD58 molecule)
- CETN3 (centrin 3)
- COPS8 (COP9 signalosome subunit 8)
- DDX3X (DEAD-box helicase 3 X-linked)
- DHX15 (DEAH-box helicase 15)
- DIMT1 (DIM1 rRNA methyltransferase and ribosome maturation factor)
- DNAAF2 (dynein axonemal assembly factor 2)
- DNAJB6 (DnaJ heat shock protein family (Hsp40) member B6)
- DOCK9 (dedicator of cytokinesis 9)
- DPY19L4 (dpy-19 like 4)
- EIF1AX (eukaryotic translation initiation factor 1A X-linked)
- EPS8 (EGFR pathway substrate 8, signaling adaptor)
- ETNK1 (ethanolamine kinase 1)
- FAM3C (FAM3 metabolism regulating signaling molecule C)
- FBXO28 (F-box protein 28)
- FHL1 (four and a half LIM domains 1)
- FNTA (farnesyltransferase, CAAX box, subunit alpha)
- GDE1 (glycerophosphodiester phosphodiesterase 1)
- GDI2 (GDP dissociation inhibitor 2)
- GEMIN2 (gem nuclear organelle associated protein 2)
- HDGFL3 (HDGF like 3)
- HSPE1-MOB4 (HSPE1-MOB4 readthrough)
- IFRD1 (interferon related developmental regulator 1)
- IL1RAP (interleukin 1 receptor accessory protein)
- LMBRD1 (LMBR1 domain containing 1)
- MAP3K7 (mitogen-activated protein kinase kinase kinase 7)
- MARCHF5 (membrane associated ring-CH-type finger 5)
- MOB4 (MOB family member 4, phocein)
- MSH2 (mutS homolog 2)
- NAT1 (N-acetyltransferase 1)
- NBEA (neurobeachin)
- NEK4 (NIMA related kinase 4)
- NFYB (nuclear transcription factor Y subunit beta)
- PBK (PDZ binding kinase)
- PCMTD2 (protein-L-isoaspartate (D-aspartate) O-methyltransferase domain containing 2)
- PDZD8 (PDZ domain containing 8)
- PIGF (phosphatidylinositol glycan anchor biosynthesis class F)
- PPP1R2 (protein phosphatase 1 regulatory inhibitor subunit 2)
- PRKAR1A (protein kinase cAMP-dependent type I regulatory subunit alpha)
- PTER (phosphotriesterase related)
- PTPN12 (protein tyrosine phosphatase non-receptor type 12)
- RAB1A (RAB1A, member RAS oncogene family)
- RCHY1 (ring finger and CHY zinc finger domain containing 1)
- RHOBTB3 (Rho related BTB domain containing 3)
- RNFT1 (ring finger protein, transmembrane 1)
- SDHD (succinate dehydrogenase complex subunit D)
- SELENOT (selenoprotein T)
- SNX2 (sorting nexin 2)
- SSX1 (SSX family member 1)
- STIP1 (stress induced phosphoprotein 1)
- STK4 (serine/threonine kinase 4)
- STXBP3 (syntaxin binding protein 3)
- TANK (TRAF family member associated NFKB activator)
- TBC1D3P1-DHX40P1 (TBC1D3P1-DHX40P1 readthrough, transcribed pseudogene)
- TBCE (tubulin folding cofactor E)
- TMEM135 (transmembrane protein 135)
- TMEM230 (transmembrane protein 230)
- TPD52 (tumor protein D52)
- TWF1 (twinfilin actin binding protein 1)
- UBR5 (ubiquitin protein ligase E3 component n-recognin 5)
- WASHC4 (WASH complex subunit 4)
- WTAP (WT1 associated protein)
- YWHAZ (tyrosine 3-monooxygenase/tryptophan 5-monooxygenase activation protein zeta)
- ZNF280D (zinc finger protein 280D)
- ZNF652 (zinc finger protein 652)

Up in MCF7 cells (14):
- BAZ1B (bromodomain adjacent to zinc finger domain 1B)
- CLTB (clathrin light chain B)
- FAAP100 (FA core complex associated protein 100)
- FAM174B (family with sequence similarity 174 member B)
- INTS1 (integrator complex subunit 1)
- KHSRP (KH-type splicing regulatory protein)
- LOC613037
- LPP (LIM domain containing preferred translocation partner in lipoma)
- NPIPB11 (nuclear pore complex interacting protein family member B11)
- NPIPB3 (nuclear pore complex interacting protein family member B3)
- NPIPB4 (nuclear pore complex interacting protein family member B4)
- NPIPB5 (nuclear pore complex interacting protein family member B5)
- NR2F2 (nuclear receptor subfamily 2 group F member 2)
- OGDH (oxoglutarate dehydrogenase)

Down in PC3 cells (2):
PHLDA1, EPB41L1

Up in PC3 cells (1):
UTP18
